# CPC014 A375 6H-erlotinib-10.0

Organism: Homo sapiens
Source: Enrichr library LINCS L1000 Chem Pert
Set type: genes differentially expressed after treatment with a drug or compound
Resource: https://clue.io/

Up-regulated or higher (66):
AAK1, ACAA2, ADCY2, ADH5, ARHGAP12, ASB4, ASRGL1, ATP1B1, ATP2C1, ATP6V0A2, ATP6V0E1, BTBD2, BTF3P11, C2CD5, CACNA1I, CAD, CASKIN2, CBLL1, CCDC30, CCL25, CDH3, CDK10, CHRNA5, DECR2, DNMT1,
DNTTIP2, DYNC2LI1, ECEL1, EIF3M, EIF4B, ENDOU, ENTREP3, EPS8, FBXO9, GMFB, GRID2, GRIK1, GTSE1, HSD17B11, ICAM2, IL22RA1, IL6ST, ITGA4, ITGB2, ITGB3, JUN, KCNJ16, KDM4B, KERA, KLHL20,
MAIP1, MNAT1, NPBWR2, NPR1, NR2F6, P2RY14, PMP22, PMPCA, PNLIPRP2, RREB1, SFRP1, SNCA, STX1A, TCF12, THAP11, UBE2C

Down-regulated or lower (37):
- GBE1 (1,4-alpha-glucan branching enzyme 1)
- MELK (maternal embryonic leucine zipper kinase)
- MTCL1 (microtubule crosslinking factor 1)
- CYLD (CYLD lysine 63 deubiquitinase)
- GRM1 (glutamate metabotropic receptor 1)
- BEND5 (BEN domain containing 5)
- CDO1 (cysteine dioxygenase type 1)
- EHD1 (EH domain containing 1)
- ADRB3 (adrenoceptor beta 3)
- ATP13A3 (ATPase 13A3)
- HCG4B (HLA complex group 4B)
- CD320 (CD320 molecule)
- NPR2 (natriuretic peptide receptor 2)
- ADAM17 (ADAM metallopeptidase domain 17)
- ACAA1 (acetyl-CoA acyltransferase 1)
- CCL8 (C-C motif chemokine ligand 8)
- NMT1 (N-myristoyltransferase 1)
- EIF4ENIF1 (eukaryotic translation initiation factor 4E nuclear import factor 1)
- ATF7IP (activating transcription factor 7 interacting protein)
- CENPM (centromere protein M)
- CEACAM5 (CEA cell adhesion molecule 5)
- CCDC15 (coiled-coil domain containing 15)
- DAXX (death domain associated protein)
- ARHGAP15 (Rho GTPase activating protein 15)
- HSPH1 (heat shock protein family H (Hsp110) member 1)
- TMCO1 (transmembrane and coiled-coil domains 1)
- CD69 (CD69 molecule)
- ETF1 (eukaryotic translation termination factor 1)
- CASP1 (caspase 1)
- ALX3 (ALX homeobox 3)
- IGHM (immunoglobulin heavy constant mu)
- PCM1 (pericentriolar material 1)
- ACSBG1 (acyl-CoA synthetase bubblegum family member 1)
- MMP1 (matrix metallopeptidase 1)
- PYGL (glycogen phosphorylase L)
- BCAT1 (branched chain amino acid transaminase 1)
- BICD1 (BICD cargo adaptor 1)
